Pentamidine (isethionate)_NCI-H1792
Homo sapiens, Harmonizome dataset Tahoe Therapeutics Tahoe 100M Perturbation Atlas

Pentamidine (isethionate) perturbation in NCI-H1792 cell line (Tahoe Therapeutics)

Set type: drug perturbation
Association: gene-drug perturbation associations by differential expression of gene following drug perturbation
Measurement: gene expression by RNA-seq

Increased expression (100):
AKAP12, MT2A, B2M, HSP90AB1, RAB27B, GPAT3, NAV2, VIM, BASP1, HAS2, BACE2, PTPN12, DCBLD2, FBXL13, GBE1, DAB2, TMSB4X, RASSF8, IFI6, COXFA4L3, ADD3, ANGPTL4, ZMYND8, GPRC5A, CAB39,
TFPI, RPS12, GCC2, CTNND1, OFD1, MINDY2, SKAP2, ESCO1, LRRC49, FAM107B, RPL9, RB1CC1, ARHGAP42, CDK19, ZNRF1, OGA, RPLP2, EIF1, NPM1, SPRED1, AKAP9, RPL37A, SYNCRIP, RPS3, RPS17,
RTN4, PRRC2C, CDCP1, PELI1, NRG4, KANSL1, IMMP2L, LIMCH1, ZEB1, GPHN, SLC25A37, ATXN10, PTPRR, SECISBP2L, WWTR1, RPL37, RPL36, IFI44L, SET, UACA, VPS54, TBC1D32, MAP2K1, AMPD3, NKTR,
XRN1, STX1A, ADAM28, TPT1, PDE8A, SS18, MAP3K9, PLAUR, WDPCP, B4GALT5, ADAMTS14, SYNJ2, DUSP6, FNBP4, HIPK3, BOD1L1, CHIC2, FBXW7, TRIM25, KCNK1, PRELID2, DMXL2, TMEM163, TMCC3, RPL3

Decreased expression (100):
- FN1 (fibronectin 1)
- GAPDH (glyceraldehyde-3-phosphate dehydrogenase)
- PDE4D (phosphodiesterase 4D)
- FNDC3B (fibronectin type III domain containing 3B)
- LOX (lysyl oxidase)
- CDH13 (cadherin 13)
- CAMK1D (calcium/calmodulin dependent protein kinase ID)
- GRB10 (growth factor receptor bound protein 10)
- ANKRD28 (ankyrin repeat domain 28)
- GPC6 (glypican 6)
- NRG1 (neuregulin 1)
- HMGA2 (high mobility group AT-hook 2)
- DPYD (dihydropyrimidine dehydrogenase)
- AGAP1 (ArfGAP with GTPase domain, ankyrin repeat and PH domain 1)
- SERPINE2 (serpin family E member 2)
- CD44 (CD44 molecule (IN blood group))
- P4HB (prolyl 4-hydroxylase subunit beta)
- ERO1A (endoplasmic reticulum oxidoreductase 1 alpha)
- KDM2A (lysine demethylase 2A)
- SDK1 (sidekick cell adhesion molecule 1)
- TRIO (trio Rho guanine nucleotide exchange factor)
- PSD3 (pleckstrin and Sec7 domain containing 3)
- EXT1 (exostosin glycosyltransferase 1)
- NHS (NHS actin remodeling regulator)
- FTH1 (ferritin heavy chain 1)
- HSPA5 (heat shock protein family A (Hsp70) member 5)
- TNNC1 (troponin C1, slow skeletal and cardiac type)
- IGFBP3 (insulin like growth factor binding protein 3)
- TRPS1 (transcriptional repressor GATA binding 1)
- FBN1 (fibrillin 1)
- PTGS2 (prostaglandin-endoperoxide synthase 2)
- KYNU (kynureninase)
- LOC102724023 (glutamine amidotransferase class 1 domain containing 3B)
- CD55 (CD55 molecule (Cromer blood group))
- TIMP1 (TIMP metallopeptidase inhibitor 1)
- NEDD4L (NEDD4 like E3 ubiquitin protein ligase)
- ZSWIM6 (zinc finger SWIM-type containing 6)
- ARIH1 (ariadne RBR E3 ubiquitin protein ligase 1)
- MTSS1 (MTSS I-BAR domain containing 1)
- SCD (stearoyl-CoA desaturase)
- MYC (MYC proto-oncogene, bHLH transcription factor)
- CSGALNACT1 (chondroitin sulfate N-acetylgalactosaminyltransferase 1)
- TGFB1 (transforming growth factor beta 1)
- NFATC2 (nuclear factor of activated T cells 2)
- AADAC (arylacetamide deacetylase)
- RABGEF1 (RAB guanine nucleotide exchange factor 1)
- CYP1B1 (cytochrome P450 family 1 subfamily B member 1)
- JARID2 (jumonji and AT-rich interaction domain containing 2)
- PARD3 (par-3 family cell polarity regulator)
- RBM39 (RNA binding motif protein 39)
- LMAN1 (lectin, mannose binding 1)
- ATXN1 (ataxin 1)
- STC1 (stanniocalcin 1)
- SIPA1L1 (signal induced proliferation associated 1 like 1)
- MKLN1 (muskelin 1)
- CACNA2D3 (calcium voltage-gated channel auxiliary subunit alpha2delta 3)
- GLIS3 (GLIS family zinc finger 3)
- ITPR1 (inositol 1,4,5-trisphosphate receptor type 1)
- MYO10 (myosin X)
- TFPI2 (tissue factor pathway inhibitor 2)
- LTBP1 (latent transforming growth factor beta binding protein 1)
- APBB2 (amyloid beta precursor protein binding family B member 2)
- EGR1 (early growth response 1)
- TPST1 (tyrosylprotein sulfotransferase 1)
- MAGI2 (membrane associated guanylate kinase, WW and PDZ domain containing 2)
- BCAT1 (branched chain amino acid transaminase 1)
- GREB1L (GREB1 like retinoic acid receptor coactivator)
- DDIT3 (DNA damage inducible transcript 3)
- CUX1 (cut like homeobox 1)
- SERPINE1 (serpin family E member 1)
- VRK2 (VRK serine/threonine kinase 2)
- MBNL1 (muscleblind like splicing regulator 1)
- CDK14 (cyclin dependent kinase 14)
- PKM (pyruvate kinase M1/2)
- ELL2 (elongation factor for RNA polymerase II 2)
- ABCA1 (ATP binding cassette subfamily A member 1)
- AKAP13 (A-kinase anchoring protein 13)
- STXBP5 (syntaxin binding protein 5)
- GNB1 (G protein subunit beta 1)
- THBS1 (thrombospondin 1)
- PHLDA1 (pleckstrin homology like domain family A member 1)
- PDLIM5 (PDZ and LIM domain 5)
- LRRFIP1 (LRR binding FLII interacting protein 1)
- RAB1A (RAB1A, member RAS oncogene family)
- LPP (LIM domain containing preferred translocation partner in lipoma)
- UBE2E2 (ubiquitin conjugating enzyme E2 E2)
- MECOM (MDS1 and EVI1 complex locus)
- BHLHE40 (basic helix-loop-helix family member e40)
- ASPH (aspartate beta-hydroxylase)
- MAP1B (microtubule associated protein 1B)
- RAB7A (RAB7A, member RAS oncogene family)
- FOSB (FosB proto-oncogene, AP-1 transcription factor subunit)
- PRKCA (protein kinase C alpha)
- TMEM131 (transmembrane protein 131)
- DST (dystonin)
- TMSB10 (thymosin beta 10)
- RND3 (Rho family GTPase 3)
- H1-0 (H1.0 linker histone)
- YWHAZ (tyrosine 3-monooxygenase/tryptophan 5-monooxygenase activation protein zeta)
- INTS6 (integrator complex subunit 6)
